# BRD-K43620258_3,5-dichloro-2-hydroxy-N-(2-methoxy-5-phenylphenyl)benzenesulfonamide_SW620_6.0_h_80.0_um

Organism: Homo sapiens
Source: Harmonizome dataset LINCS L1000 CMAP Signatures of Differentially Expressed Genes for Small Molecules
Set type: small molecule perturbation
Association: gene-small molecule associations by differential expression of gene following small molecule perturbation
Measurement: gene expression by L1000 assay

Increased expression (152):
1060P11.3, ACKR3, ADAMTS1, ADIRF, ADM, ADRB2, AMIGO2, AMOTL2, ANXA1, ATF3, BAG3, BHLHE40, BTG2, BTG3, CASP1, CAV1, CAV2, CCN1, CCN2, CD52, CD69, CEBPD, CFD, CHORDC1, CIAO3,
CLEC2B, CSTA, CXCL2, CYP1B1, DDIT3, DDIT4, DEPP1, DNAJB1, DNAJB2, DNAJB4, DSP, DST, DUSP1, DUSP2, DUSP5, EAF2, EDN1, EGR1, EIF5A, EPAS1, EZR, F11R, FOS, FOSB, FOSL1,
FOSL2, FTH1, GADD45A, GADD45B, GATA6, GBP1, GEM, GPR87, H1-0, H1-10, H1-2, H2AC6, H2AC8, H2BC12, H2BC12L, H2BC21, H2BC4, H2BC5, H2BC9, H3C10, HLA-DQA1, HMGCS1, HMOX1, HSPA6, HSPB1,
ID1, IER2, IER3, IER5, IGFBP7, INSIG1, ISG15, JUN, JUNB, JUND, JUP, KLF4, KLF6, KLF9, KLHL24, KRT14, KRT15, KRT17, KRT5, KRT6A, LDLR, MAFF, MAPK1IP1L, MATN2, MCL1,
MMP10, MT1X, MTUS1, NEDD9, NFIL3, NFKBIA, NR4A1, NR4A2, NR4A3, NRG1, PER1, PHLDA1, PLPP3, PMAIP1, PPP1R15A, PTGER4, PTHLH, PTN, RGCC, RGS2, RHOB, S100A13, S100A2, S100A8, S100A9,
SDC4, SELE, SERPINB5, SERPINE1, SFN, SGK1, SIK1, SLC2A3, SLC2A5, STK17B, TBX3, TFAP2C, THBS1, TIPARP, TNFAIP3, TP63, TRIB1, TSC22D1, TUFT1, UPP1, VAMP8, VEGFA, VTCN1, ZBTB10, ZC3H12A,
ZFP36, ZNF331

Decreased expression (61):
- CDH11 (cadherin 11)
- TBC1D4 (TBC1 domain family member 4)
- SDC2 (syndecan 2)
- TBC1D16 (TBC1 domain family member 16)
- EXOSC4 (exosome component 4)
- MARCKS (myristoylated alanine rich protein kinase C substrate)
- CDCA4 (cell division cycle associated 4)
- MAGED1 (MAGE family member D1)
- CDK2AP1 (cyclin dependent kinase 2 associated protein 1)
- SACS (sacsin molecular chaperone)
- SEMA4D (semaphorin 4D)
- TGFBR2 (transforming growth factor beta receptor 2)
- ACSL1 (acyl-CoA synthetase long chain family member 1)
- NPY (neuropeptide Y)
- B3GNT1
- MMP11 (matrix metallopeptidase 11)
- GPX1 (glutathione peroxidase 1)
- FAM216A (family with sequence similarity 216 member A)
- GOLGA8A (golgin A8 family member A)
- ASCL1 (achaete-scute family bHLH transcription factor 1)
- CXCL14 (C-X-C motif chemokine ligand 14)
- SFRP1 (secreted frizzled related protein 1)
- VAPB (VAMP associated protein B and C)
- SEPHS1 (selenophosphate synthetase 1)
- CYTL1 (cytokine like 1)
- PTDSS1 (phosphatidylserine synthase 1)
- PBX3 (PBX homeobox 3)
- KIAA0485
- TFF3 (trefoil factor 3)
- PFN2 (profilin 2)
- IGFBP4 (insulin like growth factor binding protein 4)
- PROM1 (prominin 1)
- RERE (arginine-glutamic acid dipeptide repeats)
- ICMT (isoprenylcysteine carboxyl methyltransferase)
- PARP1 (poly(ADP-ribose) polymerase 1)
- RBP1 (retinol binding protein 1)
- CLIC4 (CLIC family member 4)
- CSK (C-terminal Src kinase)
- MLEC (malectin)
- FABP5 (fatty acid binding protein 5)
- DAPK1 (death associated protein kinase 1)
- HMGA2 (high mobility group AT-hook 2)
- THAP11 (THAP domain containing 11)
- GPX7 (glutathione peroxidase 7)
- LAMP5 (lysosome associated membrane protein 5)
- CCNA2 (cyclin A2)
- LRIG1 (leucine rich repeats and immunoglobulin like domains 1)
- SLC7A1 (solute carrier family 7 member 1)
- CA12 (carbonic anhydrase 12)
- GPC3 (glypican 3)
- SOX11 (SRY-box transcription factor 11)
- CD36 (CD36 molecule (CD36 blood group))
- HOXC6 (homeobox C6)
- FKBP10 (FKBP prolyl isomerase 10)
- INPP5A (inositol polyphosphate-5-phosphatase A)
- TFF1 (trefoil factor 1)
- TSPAN3 (tetraspanin 3)
- TCN1 (transcobalamin 1)
- MGLL (monoglyceride lipase)
- GDE1 (glycerophosphodiester phosphodiesterase 1)
- TCF4 (transcription factor 4)
